# Cell-essential genes in OCI-AML-3

Organism: Homo sapiens
Source: BioGRID ORCS
Library: Human CRISPR Library v.1.1 (CRISPRn, knockout, Cas9)
Format: Pool, negative selection
Genes scored: 17995
Analysis: BAGEL
Hit criterion: Score.1 (Bayes Factor) > 0.0
Study: Behan FM (2019), PMID 30971826

Genes with a Scaled Bayesian Factor (BF) greater than 0 were identified as fitness genes (hits) for this cell line in this CRISPR screen. The modified BAGEL analysis computed gene-level BFs by the sgRNAs by averaging them instead of summing them. A 5% FDR threshold was used.

Hits (1601):
SNRPG, PCNA, UBL5, MRPS16, TBC1D3F, MRPS34, LONP1, PLGLB2, LCE1E, COQ4, NDUFC2-KCTD14, ATP5F1A, RPL6, MAD2L2, RPL7, SNRPA1, KIF23, SF3B3, TICRR, IRF2BP2, GTF2A2, ALG2, SNRPF, TUBA1B, SF3A3,
WDR43, EIF5A, PRPF19, RCC1, BANF1, RPS25, PRELID1, CTDP1, SS18L2, LSM2, RPAP1, CFL1, IPO11, DDX56, H2BC15, RPS8, RPL13, DARS1, POLR3B, RPL8, POLR2A, THOC2, RPS21, ATP6V1A, EIF1AX,
XAB2, CCNK, RPL11, EEF2, RPL3, POLD1, OGT, RPS11, DTYMK, MED18, RPA3, GPN2, RPL21, ARL2, POLR2F, RPL36A, TUBB, NOP56, RSL1D1, RPL27A, GINS1, RPS3, RPS28, RPS15A, RPS14,
RPL5, RPL37A, RPL23, RPL18A, RPL15, RGPD6, PSMB3, PPP2CA, NRAS, NPIPA5, MYB, HNRNPL, GTPBP4, GPX4, FAM86B1, ESPL1, DNM2, ATP6V0C, TERF1, SRSF3, SNRPE, RPS7, RPS4X, WDR33, EIF4A3,
PSMG4, CDC7, LSM3, RAN, UTP20, PMPCB, CSE1L, RTF2, PUF60, PPP4C, GINS2, MRPL17, ABCE1, ATP6V0D1, MYC, PHB2, TYMS, SNRPD3, GMPS, SF3B5, RPS23, EEF1A1, FPGS, CDK1, CS,
SF3B6, BIRC5, MED11, MFAP1, CCT6A, DKC1, RPS15, YRDC, RPS5, NPM1, SEC13, DBR1, HNRNPK, PLK1, RPS12, POLR2L, SNAPC3, GART, POLR2C, TUBGCP4, NAA50, UBE2I, SMU1, RPL17, MARS1,
ABCB7, EIF4A1, DHFR, VPS25, RUVBL2, ATP5F1D, WDHD1, ACTR10, RANGAP1, NDUFC2, SEH1L, DHX37, PNO1, PSMC2, HIRA, UBE2M, PDHA1, MRPL34, ANAPC10, EIF3B, H2BC3, SKIC8, MARS2, KANSL2, RPF2,
SNAPC5, UFD1, DAP3, SBDS, PSMA1, MDN1, RPS19, EIF2B2, POLR1F, PRPF40A, CDC27, PRPF38A, PHB1, PSMA7, CDC45, RPL36, GNL3, RRM1, AARS1, DDX54, CTPS1, NDUFA13, ERCC2, NCBP1, UBTF,
SRSF1, SRSF7, IPO13, PSMC4, TONSL, NUP50, ERCC3, H2BC9, YARS1, PKMYT1, NDUFA11, VCP, CEBPA, COPB1, SARS1, RPLP2, POP5, SEC61A1, CHMP2A, CCT4, MED14, PSMD11, SKP1, MYH9, RBX1,
TARDBP, NOP16, MCM3AP, ACTR6, GUK1, RAD51, VPS28, SF1, CRNKL1, ELOC, XRCC3, RPLP1, PSMD2, PFN1, CPSF3, SMC4, LIAS, RPS20, TSR2, SNRNP25, UQCRC1, NIP7, CCT8, RAD51C, LSM4,
RRN3, MRPL23, SUPV3L1, GRWD1, COPS5, USP17L5, PRELID3B, NDUFB8, NAT10, MAD2L1, DTL, ACTL6A, MFN2, PSMC3, CDK6, CENPM, KAT8, PLK4, NPLOC4, RPLP0, MRGBP, BCL2L2-PABPN1, DMAP1, RPL26, WDR1,
MED12, EIF1, DIMT1, RPL10A, GOLGA6A, RBM17, UTP4, MED6, DCAF15, ORC6, PRPF38B, FARSB, RPSA, NIFK, SART3, COX4I1, SNU13, CDC16, GAK, PPIL2, LAS1L, PAFAH1B1, NARS1, PSMB6, RPL30,
WDR75, EIF3F, BUD23, HSPA9, RACK1, RFC5, IGBP1, SRP19, RBMX, INTS11, DDX21, TWNK, RPL32, PSMD3, MTHFD1, PCYT1A, EFL1, NDUFA9, NCAPG, KIF11, DUT, RRS1, COPA, PWP2, COX5A,
ETFRF1, MRPS12, RPL7L1, UBA52, CBFB, CARS1, TTC27, PHAX, MTG2, TSR1, PSMA2, DDX47, EIF3D, COA5, HINFP, GTF2E2, XPO1, HEATR1, PSMA3, SNRPD1, NOP58, PMPCA, SPDL1, U2AF2, CSNK1A1,
TOMM22, KIF4A, MED24, EIF6, RIOK2, DHX33, MRPL28, TOP3A, CCNA2, RNF20, COPB2, DYNC1I2, PPP1R11, MED4, DHX36, SPC25, RBBP4, ZEB2, ADSL, GPKOW, COX6B1, SDAD1, HDAC3, PSMD14, PRMT1,
ELOB, PNPT1, MCL1, STK11, RCL1, NUTF2, PRPF8, UPF2, TUBG1, TAF1C, TBCB, XRN2, RAD17, SNRNP27, GINS4, ATP6AP1, RPL19, RPL31, POLR3A, TRMT112, PCID2, NUP88, EFTUD2, LUC7L3, EXOSC6,
RPS27A, MVK, XRCC6, MCM2, ZMYND8, NDUFB3, MRPL37, WDR18, COX15, SSRP1, SNRNP200, PWP1, GSPT1, UTP15, SSU72, THOC3, NRDE2, MCM5, SARS2, UQCRFS1, ERH, IFITM3, NUP98, SLC38A2, SRSF2,
FARS2, RPA1, RPS24, SYS1, AFG2B, SMARCA5, NDUFS5, TOPBP1, U2AF1, PSMB2, BRD4, FECH, PSMD4, GMPPB, DDB1, RFC4, KRTAP5-10, 729574, PSMC6, TEN1, ISCU, UBE2D3, MRPL41, LSG1, AP2S1,
RABGGTB, PSMA5, RPL18, TCP1, NUS1, SPC24, CDC123, LCE1A, NUP155, GGPS1, COG3, CDT1, CLP1, CENPE, PTCD3, NDUFS2, IMP3, DAD1, MED22, ADSS2, TTC1, CDK9, GTF2E1, RPP38, TFRC,
WDR77, RPL4, TIMM13, DNAJC17, RRP9, MRPS18A, TRNT1, CITED2, NCBP2, DDX10, WDR82, WDR3, ARIH1, GRPEL1, RTEL1, COX5B, NMD3, POLR2H, NDUFB7, UPF1, CPSF2, DDX49, ABT1, SNRPD2, RHOQ,
RPL7A, NEDD8, SRBD1, UTP6, RPL34, MCM6, SHOC2, ARFRP1, TIMELESS, NSF, ALYREF, BRF2, CINP, ANAPC1, SFPQ, MRPS21, PSMB4, CHAF1A, OGDH, UROD, POLR2D, NOP14, LCMT1, HSPE1, CPOX,
KPNB1, RPL14, UMPS, SPI1, NAA20, MRPS26, PAK1IP1, NSA2, HAUS4, BUB3, TUBGCP3, BTAF1, BUD31, FASTKD5, SF3A1, MEN1, AATF, ATP6V1D, CKAP5, TUFM, XRCC2, TOP2A, RPA2, SACM1L, NELFCD,
LYRM4, EIF3I, NUBP1, ATP5F1C, MRPL44, CENPN, NCAPH2, POLR2I, ATP5PB, DDX3X, HCFC1, SNAPC2, EXOSC9, SPOUT1, MRPL38, CDCA5, TRAPPC8, COX11, THOC5, EIF4E, MRPS27, NDUFB9, PRMT5, TXNL4A, RBBP6,
PSMD6, RFC3, TINF2, POLRMT, DR1, DDX20, RNPC3, MED28, PABPN1, CENATAC, RASA4, KMT2A, EIF1AD, LTO1, COX7B, NOC2L, CDC20, PPP1CB, RPL27, RRM2, RNMT, TRAPPC3, SUPT4H1, SDE2, NDUFA8,
TUBGCP2, GTF2H2C, FNTA, MEPCE, CTCF, NUDT21, CFAP298, H2AC14, FANCI, CDC6, MED17, QARS1, MBD3L3, LIMS4, AMY1B, GOT2, YBX1, SNRNP70, TXNL4B, MRPS14, HAUS1, RSL24D1, ATP6V1G1, GGTLC2, MCRS1,
MRPS5, RPS6, ELL, NBPF4, NDUFA1, DDOST, CSTF3, COPS8, ATP1B3, KRT81, NDUFS8, MYBBP1A, RBM25, H2BC7, LRPPRC, EIF4G2, KARS1, CHMP6, COPS2, MRPL47, ATP6V1H, NDUFC1, ECD, PGM3, GNG5,
ZNF407, PRC1, SSX4, NKAP, GATB, ARGLU1, SDHC, CCT7, NAPA, EIF3A, QRSL1, CTR9, EXOSC8, KRR1, MAT2A, TOMM40, POLE2, ATP6V1B2, PDPK1, UBA1, TRMT5, PPWD1, MRPS23, PSMG2, MRPL10,
MED29, VARS1, PTPA, KRTAP5-6, KRTAP4-11, ZNF574, FIP1L1, SNAPC4, DPF2, DHX15, METTL17, NRF1, INTS9, TARS1, MRPS35, FBXO5, SOD1, UBA2, RPS9, CIAO3, MTPAP, DDX24, ETS2, WDR36, RAD1,
COXFA4, PAM16, INCENP, MAX, MRPS25, STN1, NOPCHAP1, LARS1, HAUS7, AAMP, PCBP2, PSMG3, PDSS1, TOP1, CHEK1, EIF5, MED27, RPL35A, SF3B2, CHAF1B, MED23, PDCD7, KRTAP5-11, TADA2B, SUPT16H,
NOP2, IRF8, EXOSC7, PDCD2, COX17, LCE1F, COX6C, TRAPPC2, TMED10, AARS2, RHOA, MRPL46, ETF1, AFG3L2, UTP18, SMC6, KRTAP9-4, POLR1H, RNF113A, LCE2A, TANGO6, TFAP4, BUB1, USP5, RNGTT,
RUVBL1, DYNC1H1, PLRG1, SRSF10, TRAPPC1, RPL35, MCM10, NVL, GPN1, USP39, LARS2, SNRPB, TAF13, RHEB, PIK3R5, TPR, NUP214, ATP6V1E1, HTATSF1, RPF1, CENPW, FARSA, RPL13A, MTIF2, DDX28,
SNAP23, CENPC, SNAPC1, MAGOH, H2AC16, UTP25, MED16, PELO, AQR, TMA16, RRP15, ATP1A1, PSMD13, MED31, YARS2, RPS18, H2AZ1, NELFB, DDX18, RFK, MRPL9, MRPL22, ALG11, PAF1, FLI1,
EIF4G1, EIF2B3, POP1, SMC3, ILF3, DNAJC11, TUBGCP5, RFC2, SAMM50, LSM5, STRAP, RBBP8, CMPK1, DDX41, GPS1, TIMM44, MTBP, MOB4, HAUS3, CDK7, POLR3C, TUBA1C, UBE2L3, ZRSR2, CAD,
PSMD1, BRIX1, COA3, CCT3, YJU2, KRTAP9-6, NDUFB4, PRPF4, ARCN1, SLC35B1, PRAMEF6, NUP188, SEM1, COX18, MTFMT, POLR1E, MRPL43, PPP2R1A, URI1, WDR70, MRPS24, PGAM4, NDUFA10, TUBGCP6, BRF1,
ATP6V1C1, H3C13, PSMC1, H2BC13, SYMPK, GTF2H2, ORC5, RAE1, U2SURP, PISD, EXOSC3, CDC26, SMC5, POLR2E, NDUFV1, HAUS5, GARS1, GNB1L, PRPF18, RIOK1, KRTAP9-2, KANSL3, SGO1, PES1, PDCD10,
ATR, BMS1, MTREX, ANAPC5, GFPT1, NDC1, EIF3J, WDR12, CENPK, NSMCE3, DNAJA3, RINT1, UQCR10, PNMA6A, DAXX, MIS12, NCAPD3, NAMPT, LSM7, XRCC5, EXOSC2, SBNO1, GFM1, GTF2B, WNK1,
PCGF1, MRPL55, PNN, TIMM9, NDUFB1, DDX46, TIMM23, PDHB, LIG1, MRPL21, MRPL27, TFB2M, TRAPPC5, CHCHD4, USP36, TBCD, NOL6, H2BC18, EMC7, NHP2, DPY30, UTP11, ALG1L1P, AFG2A, RPUSD4,
ALG14, RPL38, DDX27, NDUFS1, TSG101, TAF10, NUDC, LIMS3, NAA38, LIPT1, ZNF830, MPHOSPH10, MRPL14, EXOSC4, PPP1R7, SNRNP35, EEF1E1, CCNH, DONSON, PFDN2, TRRAP, AHCY, UBB, GNL2, MRPL42,
ZNF217, PSMA4, SCFD1, RFWD3, CCT5, EIF3CL, GGTLC1, TAF1, CDC42, PPP4R2, PDRG1, FBXO7, CDC5L, GTF2F2, POLR2G, UXT, WEE1, OPA1, NOB1, RPL12, PREB, AHCYL1, TRIM49D1, MCM3, RNF168,
CHMP3, ELOF1, NUCLEOLIN, ISY1-RAB43, NLE1, MRPL45, HUS1, NOL10, RRP1, BRD9, FANCD2, POLD2, WARS1, ANAPC4, TBCA, ATP5ME, CUL3, TAF12, UQCRC2, COX16, PTPN7, MCM4, WDR48, H2AC4, KDM2A,
EWSR1, CRCP, EIF5AL1, PGD, PARS2, TCOF1, TRUB2, CDK11A, TAF7, DDX11, POLR3E, MRPS10, PPP1R2, IARS2, DCTN5, ORC4, NUP160, TPX2, FANCM, ATP5MG, ANKLE2, EIF2S1, NAA25, SFSWAP, H2AC12,
EIF2B4, AK6, VHL, TRPM7, H2BC6, DGCR8, MSTO1, MRPL54, RBM19, MRPL4, MAK16, RANBP1, PTPN23, LCE2C, MED30, NDUFAB1, FLII, RPS13, ZC3H13, CXXC1, BCCIP, SRRT, SF3B4, POT1, DHX16,
CYCS, FCF1, NGDN, MRPS22, EIF3E, PET117, YAE1, DCTN3, H2BC11, ZNG1A, RBM8A, NUFIP1, TIMMDC1, CCDC59, PMF1-BGLAP, SMC2, ILF2, DSN1, YEATS4, BNIP1, SCO2, EIF3M, ATP6V0B, MRPL20, NSL1,
ATRIP, ERVW-1, SLU7, DNAJC8, GINS3, SETD1A, MEF2D, MPC1, PDCD11, NELFA, CEBPZ, GTF2A1, LIN52, EIF3H, CHERP, BCS1L, PRR13, NUP133, PSMB7, CACTIN, HAUS8, INTS3, NUP43, EIF3C, DBF4,
MRPS28, ZNF335, POLR1B, NUF2, F8A3, CHCHD3, MRPL35, H3C14, MMS22L, E2F3, POLR1A, SNF8, MED21, DHFR2, CHD1, CLNS1A, SRCAP, IMP4, NUDT4, KIN, SPDYE1, AIRIM, NOL9, EBNA1BP2, TSLIG1,
XCL1, NDUFS3, PDE12, INTS7, NOL7, H2AC15, CDC37, DYNLRB1, PSMA6, POLR1C, CCDC86, TXN, ESCO2, PRPF31, TFB1M, PRAMEF5, TAF1B, MRPS18C, SLC25A26, MRPS17, RAD21, PALS2, NARS2, MRPL53, ESS2,
KIF18B, POLR3K, NAA15, RAMAC, TTK, HNRNPA2B1, RUMY4, PDS5A, UQCRQ, MRPS11, SPIN2A, USP7, EPRS1, FDX2, PPA1, EIF2S2, TEFM, PSMD7, GNL3L, USP10, SLC7A6OS, LGALS9, H2AB1, SMARCB1, TFIP11,
ENY2, FBXW11, ISG20L2, POLD3, TAF2, KCMF1, FAM32A, CDC73, DCTN2, NCAPH, HYPK, INTS4, INTS8, MASTL, MRPL24, MPHOSPH6, CENPL, EMC3, ADAMTSL4, H2AC17, RAD9A, TUT1, PAXBP1, SGF29, NDUFS7,
SLC25A5, TPT1, RNF103-CHMP3, ARHGAP11B, ZBTB17, SF3A2, MMGT1, NUP85, POLA1, TBL1XR1, MED9, ZNHIT1, HAUS6, NCAPG2, CDK12, DHX9, KANSL1, KRTAP4-2, KRTAP5-8, UNC50, HMGCR, TTC4, SPCS3, ISCA2, DENR,
UPK3BL1, TLK2, CENPA, AGAP6, GPN3, PRIM1, UQCRB, CAB39, HSCB, RBMX2, GTF3C1, PSMD8, FRG2B, ZNG1C, ATP5MGL, THG1L, INTS2, BCAS2, EFR3A, SIK3, DIS3, ITPK1, GAR1, TRAPPC11, GBF1,
ANAPC2, GTPBP8, SENP6, MVD, ACTB, SLC1A3, COX14, H2BC4, TBL3, CCT2, MRPS30, MPC2, CHD4, COG1, SAP30BP, CLTC, IREB2, EGR2, TIMM10, IDI1, COQ2, PYURF, RPS10, RABL2A, POMP,
LTV1, POTEM, NOMO1, EXOC5, HARS1, DDX52, SART1, TFAM, CIAO1, VPS72, MBNL1, ATP5F1B, CD3D, SRFBP1, SUPT6H, RBBP5, CENPI, SRPRA, ORC1, RBSN, DHX8, UBE2C, PMF1, ATP2B1, HJURP,
KDM3B, MYBL2, CDK2, ACAD9, GTF3C3, UBA3, SETDB1, TANK, PDS5B, CWC22, PSMB5, RAB1B, MRPL15, WTAP, ELP4, H3-4, THOC7, IL9R, MRPL48, MRPL40, BOP1, NRBF2, KDSR, BANP, TIPIN,
NDUFB11, OGA, SNRNP40, MRPS2, WDR25, PTTG1, METTL16, EED, LCE2B, H2BC12, NDC80, ISCA1, NBPF6, POP7, AKTIP, WNT6, E4F1, SRRM1, ALG13, TAF1A, RPP30, STX18, ACTG1, POLA2, KAT2A,
GNB2, FTSJ3, ATP6V1F, RPS16, NDUFAF8, RAF1, PELP1, COX7C, NDUFA6, NOM1, MRPL36, NISCH, SUZ12, RMP24, ARMC5, IMMT, POLR3F, SEC61G, SPMIP10, MTERF3, ZFP36L2, TP53RK, TRAPPC13, SYF2, DHODH,
DMAC1, COG8, KAT5, PHF5A, GET4, IARS1, NAA10, CABIN1, GEMIN5, PDSS2, SLBP, POLR2B, PCF11, NDUFB6, H4C3, FBL, DDX5, GTF3C2, TM2D2, GLUL, DPH3, HNRNPU, UTP14A, HCCS, THOC1,
CTNNBL1, KPNA4, MDH2, LSM11, MRPL3, SSX2, TCEAL9, NOMO2, LCE2D, PPM1D, UTP23, SRF, MTOR, PF4V1, CEBPD, INTS1, TNPO3, TMX2, METTL14, ORC2, EARS2, ANTXRL, TMEM242, TTF2, VPS16,
NOL12, TADA3, MRPL19, SKA1, EXOSC5, POP4, ECSIT, OSBP, RAB18, KRTAP5-1, CRLS1, SMARCE1, ANXA8L1, DLD, CEP192, TRIM48, AURKB, RRP7A, YTHDC1, MCMBP, SLC31A1, ZNF320, FAM25A, ABCB1, URB1,
SPRTN, TMEM258, ARMC7, EXOC3, RAB1A, H2AJ, MED7, POLR2K, MIS18BP1, RABGGTA, DOT1L, TMEM183A, DDX6, COA7, NECTIN4, CDS2, PSMB1, LLPH, LSM6, RNF8, MRPL11, PRPF6, TFDP1, FDX1, COPS4,
RWDD4, CEP55, PRPF3, MLST8, H2BC8, MAD2L1BP, ARHGAP11A, CCNB1, GTF2H1, CDCA8, RPP40, ATP2A2, NAPG, HMGA1, ZCCHC9, CMIP, MRPL18, GOSR2, AURKAIP1, YWHAE, VPS45, PKM, KDM1A, MRPS31, SMG1,
PSMF1, NFYC, SUDS3, PRP4K, GTF2F1, BAZ1B, PDCL, SDHB, KRT86, NUP42, MED8, ALAS1, ATIC, WBP11, VIRMA, TAFAZZIN, BCLAF1, DENND4A, DEFB103B, CMTR1, DNAJC9, RPP21, PRB4, RAD51D, EIF4B,
NDUFAF1, DHX30, SLC25A36, CEP85, SMARCD1, SSB, WDR5, RHOG, RAD51B, RPL22, GADD45GIP1, PPP1CC, VMA12, CSTF1, TM2D1, BPTF, LGALS9C, NSUN4, IPO9, DUXA, ALDOA, SELENOK, UQCRH, PPP1R8, NMT1,
CPSF1, NUDCD3, DNTTIP2, ANAPC11, VPS35, ZNF207, SRP14, ODF1, PPAN, ING3, TRIM61, NOLC1, RPP14, ARPP19, TARS2, RPL24, WBP1, SLC20A1, THAP5, SHQ1, ISY1, FCGR1BP, KDM5C, NUBP2, POU5F1,
ADGRL4, TELO2, FXN, PTBP1, BTF3, TRIM43, MRPL50, PRAMEF1, EMC4, ZBTB35, CLEC18B, NELFE, KCNJ12, MZT1, EZH2, FANCL, COG7, NOC3L, CIP2A, WARS2, POTEE, TAMM41, PI4KB, ATP23, DRD5,
MPHOSPH8

Cells: OCI-AML-3 (Acute Myeloid Leukemia Cell Line)
Setup: Timecourse, 14 Days
Phenotype: cell proliferation
